Gene set: HDHD2
Organism: Homo sapiens
Source: Harmonizome dataset CM4AI KOLF21J CRISPRi Gene Perturbation Atlas
Set type: gene perturbation
Association: gene-gene perturbation associations by differential expression of gene A following perturbation of gene B
Measurement: gene expression by RNA-seq
haloacid dehalogenase-like hydrolase domain containing 2.  (NCBI Entrez Gene Database, 84064)

Increased expression (237):
ESPNL, GUCY2D, LTBP2, SLC39A5, GALNT15, TRPM2, SLC45A2, GYPB, LRG1, BATF2, BMP8B, ASIC4, HPX, S100B, APLN, C9orf152, CLEC4G, GPRC6A, TBPL2, SMIM31, ISM2, MAG, DRC1, LRRC32, TTLL2,
FOXD1, NPAP1, RNF17, SLC25A41, MS4A4E, PDZD9, KRT26, SLC26A4, ENTHD1, CNTNAP4, DNASE1L2, AKR1C2, SKOR1, LRRC53, WNT8B, BFSP2, CPLX3, KISS1R, SP9, EXOC5, PRR22, ABCA4, EPHB3, MAGED4, KHDC3L,
OR2J3, SLC22A13, OLIG3, CEP295NL, KCNMB1, ADAD2, THRSP, ZSCAN26, MS4A15, RAMP3, SPMIP1, SPATS1, OTOS, YIPF7, ROPN1L, PROP1, STMN4, NEURL3, VDAC2, ASB9, SQOR, DNAI7, CCDC198, DRC5, CIMIP7,
SPEGNB, THSD8, EXOC1L, SMIM45, CFAP299, MEIOSIN, CFAP97D1, FCMR, SELL, ZNF705A, NHLRC4, IL5, MTMR2, MRPL4, ARHGAP5, C1orf87, KLHL33, PLVAP, CFHR3, TLR8, MIP, PIWIL1, NDP, MS4A5, ZG16B,
ARHGAP12, IL1R1, PGA5, C9, SAA4, PRR5, XPNPEP2, PRSS57, DYDC1, EXTL1, DQX1, SYNE3, HHLA2, CLRN1, CLRN2, EMX2, CAMK2A, SUPT20HL1, MRLN, BRDT, ZMYND10, KRT15, FEZF2, CLEC7A, APOD,
PCDHGB5, IL17REL, ABCG8, ARHGAP20, GOLGA6A, NIPAL4, HKDC1, OCM, LY96, TPPP3, SLC38A3, TMPPE, NYX, LAMB4, ADAM18, STRC, CTXN3, SLCO2B1, PRR33, CLEC4D, CBX8, POU2AF1, GCNT3, IL19, SLC22A24,
RAB40AL, DNPEP, CFAP47, SH3KBP1, NOL12, LST1, POTEJ, POTEF, POTEE, SPNS3, BANF2, APOL6, TMEM86A, PTCRA, SYTL3, CCDC166, FCAR, TEX36, TGM4, TGM7, STOML3, ZXDA, POPDC2, LPO, NEUROD4,
TBC1D28, MMP1, PGM5, DNAJC22, SLC7A4, HDIP1, CTTNBP2, MRPS23, SLC25A19, EIF4E3, ARGLU1, FBXL22, CALY, FAM186B, SPEF2, PSKH2, UBE2C, DAW1, CLCF1, SCYL1, CBL, ABCC3, B3GLCT, SH3RF3, FRMPD1,
PRPH2, ABCB7, WDCP, ABCB9, DOC2B, SEZ6, NCOR1, TUBB8, MAPK13, KCTD9, CLCN4, ATP1A3, GTF2F1, P2RY13, TBX15, CELSR2, ZNF214, SVOPL, ATG10, DMRTA1, ZDHHC7, SMARCAL1, ACADS, THAP7, EIF4G3,
FRAS1, PRMT7, SLC5A6, IBA57, ARFGAP1, FOXRED1, HFM1, GTF2B, ASAH2B, DOHH, LY6E, BBS9

Decreased expression (121):
OR2A12, ADPRH, ZGLP1, FOXJ1, ZNF205, STKLD1, LCP1, THSD1, ASNS, C1QTNF2, ADAMTS18, OR2AG1, REP15, DDX4, ANXA1, ALLC, MEIOB, CDKN1C, STARD6, GIP, SLC26A1, FAM43B, SLC16A7, LRP10, SERF1A,
FAM221B, FGFR1, RBBP4, TTPA, CRIP2, PTGDS, ASB2, MROH8, RNF208, DEPP1, PTPN22, RELN, F11, MAB21L1, C2CD4B, LIME1, XIRP2, CFAP126, MSMP, PHOSPHO1, MPIG6B, CFAP100, GNG8, SPEF1, EDN1,
CHST5, GABRA2, MAGOHB, H2AC20, TTC38, TTC7A, LRRC34, NIT1, LACC1, CAMK1D, CRK, TFEB, RPL13A, ZNF600, ABHD10, C1orf116, SEMA4F, RPL11, ITPR3, GTF2A1, TFAM, CALM1, SLCO2A1, RPA3, GTPBP1,
VAMP2, PRIM2, SERPINB1, PSTPIP1, DLEU7, RPLP0, PFKFB2, RPS17, MICU2, ATP2A2, QDPR, PHKG1, POLR2J2, FAM178B, TRHR, WAS, PRSS53, NDUFB8, TP53RK, ANKRD39, RRM2B, GABRB3, TMPO, URB1, STPG1,
HDHD2, CCDC86, IRX3, GSDME, SRSF12, SNRPC, RPL41, NGFR, EXOC6, LRRC8C, HMG20B, EZR, PEX7, SMS, STMN2, SRGAP1, FAM3B, PANK1, MIGA2, SRFBP1, SNED1
